Organism: Mus musculus
Source: Enrichr library HDSigDB Mouse 2021
Set type: gene signatures collected for Huntington's disease research
Resource: https://www.hdinhd.org/

Genes (1007):
Kcnq5, Ube3a, Meis2, Cobl, Osbp2, Rhbdl3, Lrrc3b, Pitpnc1, Mcu, Pde10a, Ptchd1, Eml6, Hace1, Nlgn1, Ryr3, Hs3st4, Mgll, Thsd4, Adamts3, Epb41l1, Ttc3, Sorbs2, Itch, Pigk, Ppm1h,
Fndc9, Ptch1, Depdc5, Adarb2, Brinp3, Opcml, Ppp3ca, Eif4g3, Slc24a3, Adcy5, Wipf3, Stau2, Bcr, Camk1d, Msi2, Zwint, Dgkz, Erbb4, Gria4, Nptn, Unc13a, Trim46, Usp29, Plekhg5, Ramp1,
Dach1, Ralyl, Xkr4, Nav2, Smchd1, Stox2, Cntn4, Gigyf2, Rab3c, Ccdc85a, Sgip1, Fstl4, Slc8a3, R3hdm1, Senp7, Gabrd, Wdfy3, Jcad, Ube2g1, Cacnb2, Sh3rf2, Lzts3, Slc22a23, Aig1, Tef,
Ppp2r5e, Ahcyl2, Smurf1, Lims1, Inpp4a, Pou6f2, Cdc42bpa, Rab28, Gprin3, Dok6, Limch1, Smg6, Ano2, Prkcz, Fstl5, Arhgap26, Dnajc7, Ptchd4, Inpp4b, Stmn2, Lyst, Flrt3, Rerg, Abi1, Ahcyl1,
Map2, Gng7, Csmd1, Ano4, Cdh18, Ppp4r4, Frmd4a, Ogt, Mapk10, Fgf14, Mtcl1, Dtnb, Lsamp, Armc9, Tmem117, Arglu1, Arhgap20, Hdac8, Pgbd5, Kctd1, Magi1, Cttnbp2, Rarb, Reln, Rasgrp1,
Cacnb4, Diaph2, Kctd16, Brinp1, Jakmip1, Elp4, Slc6a1, Tenm1, Pde8b, Epha6, Cdh11, Bcl11a, Nrg1, Kcnt1, Cyfip2, Ptprt, Mast3, Nup93, Ppp1r1a, Lrrk2, Sgcz, Arpp19, Prkar2b, Sntb2, Frmd5,
Peli2, Matk, Fat3, Prkdc, Ppp1r1b, Arhgap32, S100pbp, Adam23, Arel1, Ext1, Bcl11b, Slc9a1, Syt7, Rasgef1b, Ndrg4, Ryr2, Pde7b, Nckap1, Atp8a1, Pitpnm2, Lhfpl3, Atp6v0b, Rock1, Rap1gap, Nsg2,
Nr6a1, Acp1, Plk2, Reps2, Lrrn2, Il1rapl2, Arpp21, Grm4, Dzank1, Tnr, Cacna1e, Npas3, Adgrb1, Lrrc7, Ppp2r2c, Syn3, Pde1a, Gpr155, Zmat4, Mast4, Atxn10, Nedd4l, Acyp2, Sos2, Abi2,
Cdh8, Slc24a2, mt-Co3, Cracd, Man1c1, Dgki, Tmod1, Fam171a1, Il1rapl1, Kcnq1, Nf1, Taf15, Ehbp1, Fmnl2, Dlgap2, Mlip, Angel2, Nexn, Nbea, Hecw2, Zmynd8, Shb, Acvr1, St3gal5, Neto1,
C2cd2, Ngef, Lrfn5, Crebbp, Map3k3, Nnat, Ryr1, Neto2, Pde4d, Cfap54, Crtc1, Lrtm1, Grik2, Myo3b, Pitpnm3, Agbl4, Mgat5b, Rtl4, Ttc8, Syn1, Kdm7a, Mink1, Ldlrad4, Cdh12, Syne1,
Cnnm2, Ago4, Ncam2, Gria3, Tenm3, Slc2a13, Pcdh10, Smg5, Rxrg, Pid1, Map7, Qtman, Ptprg, Cacna2d3, Ccm2, Atad2b, Tmem132b, Ptprn2, Elapor1, Pcdh9, Rmnd5a, Senp6, Cul5, Mctp1, Grip1,
R3hdm2, Shisa9, Mapt, Apc, Nr3c2, Arl15, Mbd5, Nrxn1, Tacc1, Kcnk2, Lrrc10b, Rnf121, Tgfa, Ksr2, Scn4b, Kcnj3, Rab40b, Nebl, Cdk19, Slc6a6, Rapgef4, Iqsec2, Dync1i1, Bicd1, Auts2,
Sort1, Snrnp48, Klhl2, Lrrc4c, Ap1s1, Runx1t1, Celf5, Anks1b, Fnbp1l, Oxct1, Gpr158, Zswim5, Deptor, Abhd2, Slit3, Cabp1, Htr2c, Lrch3, Ski, Rgs20, Sil1, Plcb1, Galnt1, Syt6, Pdss2,
Grin2b, Ptprz1, Tbc1d8, C1qtnf4, Sema3e, Aff3, Ywhaz, Epyc, Prkg1, Pmepa1, Pip5k1b, Nrg3, Vsnl1, Srgap1, Kansl1, Rph3a, Rgs7bp, St6galnac5, Mei4, Gpc6, Rsrc1, Magi2, Smarcc1, Cdk17, Hlf,
Gas7, Arf3, Pacsin1, Impg1, Gsg1l, Srsf7, Gbf1, Arid5b, Kcnh4, Rgs9, Spock3, Syndig1l, Pi4ka, Npas2, Cadm2, Chst1, Snap25, Inf2, Ebf1, Dscam, Arhgap10, Itpr1, Galnt18, Ttll11, Cacna1c,
Ccdc187, Cep164, Mid1, Pard3, Cog5, Dmd, Mpdz, Camkk2, Rnf150, Ctnna1, Cmss1, Tnrc6b, Sgsm2, Mapk1, Sv2c, St7, Synpr, Gria2, Osbpl8, Cnr1, Dlgap3, Ppp2r3a, Adgrb3, Atxn1, Sipa1l1,
Myt1l, Enah, Mbp, Lynx1, Rbfox1, Negr1, Spag5, Trpc7, Hipk4, Atrnl1, Vps54, Myh10, Mast2, Olfm3, Tnik, Slc12a5, Gpm6b, Ulk4, Rtn3, Ppp1cb, Rock2, Fhit, Trip12, Eml1, Nrg2,
Grm1, Gsk3b, Pdpk1, Ppp1r16b, Samd5, Fmn2, Clip4, Clmp, Ptprn, Nmnat3, Sec14l1, Wwc1, Strn, Dpp6, Camkv, Micu1, Srgap2, Gabbr1, Icam5, Arhgef9, Phf24, Atp6v0a1, Sez6, Kazn, Dnah6,
Mical3, Tmem44, Hdac9, Rasgef1a, Tpst1, Nkain2, Tcp11l1, Slc24a4, Dusp12, Nrxn3, Ccdc88a, Kalrn, Cipc, Dagla, Ptpn5, Kif1b, Cyria, Pcsk2, Myo18a, Prkce, Jph4, Atp2b1, Mark1, Slc8a2, Kif21a,
Rtn4rl1, Svil, Reep1, Cacna2d1, Tspoap1, Tnrc6c, Sun2, Eda, Irf2, Chn1, Camk4, Ssbp2, Nin, Cdkl5, Ep300, Thbs3, Snrnp70, L3mbtl3, Gap43, Nup35, Ssh2, Ctif, Pbx3, Pcdh7, Cdh4,
Tgfbr3, Smad3, Fign, Rgs11, Wasf1, Tmem191, Lgi1, Ror1, Slc8a1, Prkcg, Camk2a, Scaper, Ppp2r2a, Unc5c, Ccser1, Klhdc10, Acvr1c, Fgd4, Shisa7, Sntg2, Cpeb3, Ppargc1b, Odf2, Ppm1l, Pde1b,
Ralgapa2, Alcam, Btaf1, Dennd1b, Grid1, Actn1, Khdrbs2, Dmxl1, Rit2, Scamp1, Naa40, Lin7a, Garem1, Ckb, Dennd4a, Lzts1, Frmpd4, Zmym4, Hipk2, Sesn3, Zfyve28, Cnksr2, Fam193a, Mmp16, Sorbs1,
Zfhx4, Ndfip2, Arih1, Sorcs2, Prelid3a, Itga5, Rasgrp2, Srcin1, Klhl29, Klf12, Vat1l, Kcnj4, Zbtb20, Caln1, Cep128, Setbp1, Fut9, Lrba, Kcna4, Mef2d, Tmem158, Chd4, Cdc42ep3, Glce, Adcy9,
Chd9, Rnf207, Sash1, C2cd5, Igsf9b, Slc44a5, Dpp10, Slit2, Ntm, Sh3gl3, Stxbp5l, Pcdh11x, Fbxl17, St6galnac3, Erc2, Gapvd1, Clasp2, Agap2, Tcf4, Kctd17, Ssbp4, Ice1, Cplx2, Rbms1, Fgf12,
Mpp7, Cx3cl1, Ppp1r9a, Nfyc, Dnm1, Ankrd13a, Gnal, Utrn, Pla2g3, Trank1, Kcnd2, Cacng7, Grm5, Gmds, Nyap2, Bcas3, Smyd3, Atf6, Plxna2, Ghr, Pdzd2, Elmod1, Tbc1d30, Gli3, Cdc40,
Osbpl6, Exoc6b, Mapk4, Dym, Kmt5b, Lmo4, Babam2, Pde1c, Ano3, Bbs9, Dennd1a, Baz2b, Sfmbt2, Spata16, Kcnh7, Speg, Prkcb, Celf3, Stk3, Hspa5, Cacng4, Kcnab1, Adgrb2, Rnf144a, Sorcs1,
Ttr, Itga9, Shank3, Cfap74, Necab2, Ttc19, Rcan2, Pld5, Col25a1, Btbd9, Penk, Traip, Nipbl, Nhsl2, Tle1, Aff2, Cntn5, Pbx1, Kcnip3, Slc25a23, Scn3a, Kcnq2, Scn9a, Fam110b, Rhobtb2,
Chst11, Unc13b, B3galt1, Sesn1, Hs6st3, Hmgcll1, Pdzrn4, Galnt17, Epb41l4b, Mark3, Ypel2, Syt9, Tpm1, Vti1b, Tox, Gpm6a, Spock1, Rasd2, Iqsec1, Sobp, Hspa8, Ank3, Txlng, Dock3, Srebf2,
Pcmtd1, Mnat1, Dlg1, Brk1, Rabgap1l, Efr3b, Arhgap21, Dnmt3a, Cdyl2, Sh3pxd2a, Unc13c, Add2, Thra, Etnk1, Epha5, Phex, Rgs17, Cntn6, Ankrd12, Ppp1r2, Syndig1, Mcf2l, Akap9, Macrod2, Ccnd2,
Ctnna3, Dcc, Agap1, Tbc1d4, St3gal3, Kcnb1, Rnf217, Gnb5, Kcnh1, Dcaf6, Stxbp6, Magi3, Cyld, Mdga2, Phip, Cit, Myo5a, Frmd4b, Agfg2, Mpped2, Foxo1, Slc25a25, Prkd1, Plppr1, Bsn,
Dclk3, Adamts2, Dlc1, Spata6l, Gcnt2, Edil3, Man2a1, Ccdc88c, Rufy3, Znrf3, Cap1, Naaladl2, Cdh13, Dpyd, Fam135b, Fam184b, Palm, Celf2, Syt1, Zfhx3, Rbfox3, Gripap1, Kcnma1, Chd2, Kcnq3,
Mark2, Galnt14, Sgk3, Samd12, Scrn1, Mgat4c, Gpr88, Pacs1, Synpo, Ivns1abp, Abi3bp, Foxn3, Dclk1, Klhl1, Rap1gap2, Trim35, Atp2b2, Baiap2, Pik3c2b, Amz1, Itgav, Elk3, Rassf8, Polr2a, Ranbp17,
Tiam2, Gpcpd1, Kif17, Cspp1, Plekha6, Cacna1i, Tac1, Gnas, Akap8l, Pkig, Srrm3, Chrna7, Jph1, Selenoi, Prickle2, Fcho1, Cep126, Wwox, Thsd7a, Sptbn4, Sgcd, Prrc2c, Prima1, Synpo2, Exoc4,
Ywhae, Celf1, Acap2, Nfx1, Mprip, Plec, Pou2f2, Tra2a, Cracdl, Rnf103, Wscd2, Slc35f3, Dhx32, Gabrg3, Uty, Pan3, Iqgap2, Prmt8, Tesc, Mdk, Calm2, Grm7, Ttc28, Gipc2, Trim9,
Sertad2, Ppfia2, Ajap1, Gfod1, Tspan7, Abcb9, Dab1, Efna5, Atp1a1, Nav3, Sgk1, Dgkb, Pias1, Pde4a, Dlgap1, Pafah1b1, Strn3, Robo1, Drd1, Gabra4, Igsf21, Grik5, Klf9, B3galt5, Erc1,
Strip2, Rbms3, Add1, Itpka, Rora, Kdm3a, Sptb, Kcnip2, Ralgapa1, Nalcn, Rps6ka5, Ubb, Ankrd33b, Cdk14, Camk2b, Greb1l, Actn2, Ctdspl, Nrgn, Ncor1, Csmd3, Nhs, Pclo, Cpne5, Camk2n1,
Grm3, Slmap, St8sia3, Dmtn, Mbnl2, Gabrb1, Pam, Ccnl2, Dock4, Pcp4, Guf1, Tlk1, Ablim2, Tfdp2, Meis1, Ssr1, Ric8b, Akt2, Stk32a, Cap2, Gucy1a2, Coch, Grin1, Lpp, Crocc,
Parp8, Prr16, Kirrel3, Arb2a, Kcnh3, Ptpn9, Luzp1, Cnot2, Scn8a, Psme4, Ppp6r3, Nsun7, Dgkh, Chuk, Lmtk2, Spata13, Uxs1, Tmem178b, Trpm3, Ttyh1, Sema6d, Arhgef2, Serpine2, Homer1, Camk2d,
Nexmif, Rgs6, Dbp, Glp2r, Plcl2, Hcn1, Bbx, Dnajc1, Sh3kbp1, Gnaq, Fras1, Ntrk3, Man1a2, P4ha1, Tbl1x, Dnajc6, Hpca, Cdh9, Mme, Cdh10, Pcdh19, Slc4a4, Phc2, Psat1, Nsf,
Cacng3, Lmo2, Prkch, Ankrd11, Gsdme, Foxp1, Zdhhc14, Plekha5, Lin28b, Grin2a, Phactr1, Gnao1, Rab40c, Ablim1, Cenpp, Csmd2, Dpy19l3, Bmp6, Rnf112, Arhgap33, Msra, Coro2b, Adamts6, Usp34, Ank2,
Cntnap3, Atxn7, Ptk2b, Lrfn2, Gpatch8, Wdr17, Scmh1

Gene set: Genes Changed In dSPNs Of R6/2 Vs WT PMID32681824
Study: PMID:32681824
